Gene list: glafenine-7018
Species: Homo sapiens
Database: Harmonizome dataset CMAP Signatures of Differentially Expressed Genes for Small Molecules
Set type: small molecule perturbation
Association: gene-small molecule associations by differential expression of gene following small molecule perturbation
Measurement: gene expression by microarray

Increased expression (98):
FBRS, PDGFRB, WDTC1, KCNF1, OPRL1, DDX6, RUFY3, SEMA4A, LMCD1, COL7A1, TRIL, PTCRA, CBX4, SLC38A7, ZNF701, PATJ, MMP15, MTAP, DIO2, SEMA3F, QTGAL, GMIP, ZNF440, PRMT2, ADAM17,
FAM53B, MAFF, FBXO2, GCNT1, LZTR1, CASP3, COMP, EGR1, MAST4, FASTK, APBB2, ERN2, CCDC198, PIP5K1A, DOK1, IL6R, PRDM2, MGC12488, KCNS1, ATG13, GIT2, MDM2, CYLD, PTAFR, FEZ1,
GNG7, PRKAG2, LRP6, DNAJB5, KLF11, STAT5B, CEP72, E2F1, BRD4, MAP4, PRKAR2A, LAMP1, ESR1, IL4R, GLS, CCDC25, DTNA, MAST2, MROH9, RUFY2, DNAL4, DUSP4, DDX17, CLSTN3, WEE1,
SH2B3, ADGRL1, SMPD2, ZNF778, LYRM9, TBC1D13, PPIL2, NDE1, SPN, MXD4, GRK4, SOX9, RANGAP1, ATP7B, PTPRF, RAB11FIP3, IRS2, CTNNBIP1, CFLAR, SUZ12P1, FARP2, CHRNA6, NDRG4

Decreased expression (98):
- ABCC4 (ATP binding cassette subfamily C member 4 (PEL blood group))
- ABHD14A (abhydrolase domain containing 14A)
- ACYP2 (acylphosphatase 2)
- ADAM15 (ADAM metallopeptidase domain 15)
- AKR1C3 (aldo-keto reductase family 1 member C3)
- ASPHD1 (aspartate beta-hydroxylase domain containing 1)
- C10orf88 (chromosome 10 open reading frame 88)
- C21orf91 (chromosome 21 open reading frame 91)
- CABYR (calcium binding tyrosine phosphorylation regulated)
- CCDC15 (coiled-coil domain containing 15)
- CCNO (cyclin O)
- CD151 (CD151 molecule (Raph blood group))
- CDKN2C (cyclin dependent kinase inhibitor 2C)
- CIDEC (cell death inducing DFFA like effector c)
- CLSPN (claspin)
- COCH (cochlin)
- CRADD (CARD and death domain containing adaptor protein)
- CWF19L1 (CWF19 like cell cycle control factor 1)
- CYBC1 (cytochrome b-245 chaperone 1)
- DHRS11 (dehydrogenase/reductase 11)
- DHX35 (DEAH-box helicase 35)
- DNAJB2 (DnaJ heat shock protein family (Hsp40) member B2)
- DNAJB4 (DnaJ heat shock protein family (Hsp40) member B4)
- EFNA3 (ephrin A3)
- ERI3 (ERI1 exoribonuclease family member 3)
- FANCE (FA complementation group E)
- FKBP5 (FKBP prolyl isomerase 5)
- GALK1 (galactokinase 1)
- GDAP2 (ganglioside induced differentiation associated protein 2)
- GNA13 (G protein subunit alpha 13)
- HELZ (helicase with zinc finger)
- HOXB7 (homeobox B7)
- ID1 (inhibitor of DNA binding 1)
- ID2 (inhibitor of DNA binding 2)
- IKZF5 (IKAROS family zinc finger 5)
- IMPDH1 (inosine monophosphate dehydrogenase 1)
- IRAK4 (interleukin 1 receptor associated kinase 4)
- IREB2 (iron responsive element binding protein 2)
- KLC2 (kinesin light chain 2)
- KLF3 (KLF transcription factor 3)
- LPGAT1 (lysophosphatidylglycerol acyltransferase 1)
- METTL16 (methyltransferase 16, RNA N6-adenosine)
- METTL25B (methyltransferase like 25B)
- MINDY1 (MINDY lysine 48 deubiquitinase 1)
- MOCS3 (molybdenum cofactor synthesis 3)
- MRNIP (MRN complex interacting protein)
- NAIP (NLR family apoptosis inhibitory protein)
- NECAP2 (NECAP endocytosis associated 2)
- NPY1R (neuropeptide Y receptor Y1)
- PACSIN3 (protein kinase C and casein kinase substrate in neurons 3)
- PDZK1 (PDZ domain containing 1)
- PIGZ (phosphatidylinositol glycan anchor biosynthesis class Z (Gwada blood group))
- PLEK2 (pleckstrin 2)
- POMGNT1 (protein O-linked mannose N-acetylglucosaminyltransferase 1 (beta 1,2-))
- RAB35 (RAB35, member RAS oncogene family)
- RAB5C (RAB5C, member RAS oncogene family)
- RABL6 (RAB, member RAS oncogene family like 6)
- RBL1 (RB transcriptional corepressor like 1)
- RBM41 (RNA binding motif protein 41)
- RECQL4 (RecQ like helicase 4)
- REPS2 (RALBP1 associated Eps domain containing 2)
- RIBC2 (RIB43A domain with coiled-coils 2)
- RLN2 (relaxin 2)
- RPL13P5 (ribosomal protein L13 pseudogene 5)
- RPUSD2 (RNA pseudouridine synthase domain containing 2)
- S100A4 (S100 calcium binding protein A4)
- SGK1 (serum/glucocorticoid regulated kinase 1)
- SHPK (sedoheptulokinase)
- SLC12A8 (solute carrier family 12 member 8)
- SLC12A9 (solute carrier family 12 member 9)
- SLC16A2 (solute carrier family 16 member 2)
- SLC35D2 (solute carrier family 35 member D2)
- SLC46A3 (solute carrier family 46 member 3)
- SLC4A1AP (solute carrier family 4 member 1 adaptor protein)
- SLC6A14 (solute carrier family 6 member 14)
- SMPDL3B (sphingomyelin phosphodiesterase acid like 3B)
- SOX3 (SRY-box transcription factor 3)
- SPINK4 (serine peptidase inhibitor Kazal type 4)
- SYBU (syntabulin)
- SYF2 (SYF2 pre-mRNA splicing factor)
- TCTA (T cell leukemia translocation altered)
- TEAD3 (TEA domain transcription factor 3)
- THBS3 (thrombospondin 3)
- TMEM62 (transmembrane protein 62)
- TRAPPC13 (trafficking protein particle complex subunit 13)
- TRIM5 (tripartite motif containing 5)
- TRPC4AP (transient receptor potential cation channel subfamily C member 4 associated protein)
- TTC17 (tetratricopeptide repeat domain 17)
- TUBA3D (tubulin alpha 3d)
- URM1 (ubiquitin related modifier 1)
- USP18 (ubiquitin specific peptidase 18)
- ZBTB25 (zinc finger and BTB domain containing 25)
- ZCWPW1 (zinc finger CW-type and PWWP domain containing 1)
- ZNF180 (zinc finger protein 180)
- ZNF248 (zinc finger protein 248)
- ZNF268 (zinc finger protein 268)
- ZNF443 (zinc finger protein 443)
- ZNF586 (zinc finger protein 586)
